AA-77-MP68_1uM
Homo sapiens, Harmonizome dataset NIBR DRUG-seq U2OS MoA Box Gene Expression Profiles

Dose=1uM, 5-{3-[4-(3-Amino-oxetan-3-yl)-phenyl]-[1,2,4]oxadiazol-5-yl}-2-isopropoxy-benzonitrile, Lysophospholipid edg1 (S1P1) Receptor Agonists;Lysophospholipid edg8 (S1P5) Receptor Agonists targeting S1PR1, S1PR5 (Novartis, 59536684)

Link: https://pubchem.ncbi.nlm.nih.gov/compound/59536684
Set type: drug perturbation
Association: gene-drug perturbation associations by differential expression of gene following drug perturbation
Measurement: gene expression by RNA-seq

Increased expression (4):
RPL31 PPDPF SCD EIF5AL1

Decreased expression (3):
KPNA1 SDR42E1 CD59
